BD-01-HE32_1uM
Homo sapiens, Harmonizome dataset NIBR DRUG-seq U2OS MoA Box Gene Expression Profiles

Dose=1uM (Novartis)

Set type: drug perturbation
Association: gene-drug perturbation associations by differential expression of gene following drug perturbation
Measurement: gene expression by RNA-seq

Increased expression (2):
- MC2R (melanocortin 2 receptor)
- RPS16 (ribosomal protein S16)

Decreased expression (1):
- ARSA (arylsulfatase A)
